Silenced gene: DDIT4
Species: Homo sapiens
Database: CM4AI KOLF21J CRISPRi Gene Perturbation Atlas, Harmonizome

Up-regulated genes (244):
CARD14, CATSPER3, ARHGAP10, RXFP2, STXBP5L, EPHB1, IL17F, LYAR, SOCS1, OR51B2, WFDC11, APOL6, WNT8A, STMN4, CD177, S100G, TMPRSS12, CLEC14A, TTC36, TSNAXIP1, PRSS53, SLITRK1, HSF4, RIDA, GNG13,
TBC1D28, GPR183, SPI1, KBTBD4, SULT1C3, C22orf42, CCDC187, TARS1, SERPINC1, C5orf46, ZBTB5, MYBPHL, RGS17, LBX2, NEU4, IZUMO2, ACSL1, GGT6, ISLR2, CCNO, CSE1L, BPIFB1, PHOSPHO1, HOXB1, GPR50,
OR10R2, CTRB1, SLC6A7, TRMT61A, SHCBP1L, GPR37L1, PPEF2, HBE1, SGMS2, MS4A14, OPALIN, C1QTNF9B, SEC61A1, PAX9, TBPL2, ZSCAN5A, IGFBP1, ANKRD22, OR52E8, GNL1, TYROBP, TGM3, NXF2B, TMPRSS15, KLF2,
PRELID3A, LTB4R2, RGS21, EMD, CFAP77, TREM2, PODN, CEBPZ, PNO1, MRPL43, LCN15, TNFSF18, AFF4, SERPINA11, COPS3, NUP93, PDIA2, TAT, VGLL2, NPIPA8, PCDHGB3, LALBA, NRSN1, IL5, XRCC4,
PSMD12, ADAM29, TBC1D8, GPRC5A, AVPR1A, SLC13A2, ACSL4, PDE1B, CYP2C19, ADRA1B, SLA2, TNFSF13, PDE6A, ZNF503, ARMCX5-GPRASP2, GSTA1, CCDC61, TRIM77, WDR87, CLCF1, LIX1, B3GNT8, FNDC9, TAS1R3, SLC39A2,
GALM, ELF2, RIMS1, HBA2, SPATA18, A3GALT2, MOS, PRR35, GC, CCZ1B, INSRR, TYRP1, MCHR2, TRPM8, PDP1, TDRD1, OR52A5, APOC4, HRH1, ADAMDEC1, CASP5, CTPS1, RAD23B, ABHD15, ATP6V0E1,
PRR4, OTOP2, RNASET2, XKR3, ASB1, EDN1, GALNTL6, VWA7, LOC102724877, DNTT, PRSS54, CDH19, KLK3, ADISSP, KRT23, PSAT1, KRT20, ATP2A2, ZPLD1, EFCAB12, UBE2Z, BTBD16, SOX1, PAG1, NMUR2,
TLR6, FLI1, FPR1, SPEM1, TCP11X1, ARPC4, ABCF1, ANXA1, LRRD1, CFAP410, KIF3C, BORCS8, SOX13, HKDC1, FGF23, OR52N4, CLDN2, LSS, HEXD, BCL2L15, LHB, SACK1A, TLDC2, SLC49A4, CFAP46,
H2BC3, RSPO1, MYOM3, PON1, CHRNA10, CEACAM20, ADAM18, EPGN, RGS8, GFRA4, LRG1, DNASE1L3, POU4F1, HMGXB4, CHRFAM7A, H4C15, FICD, AP1B1, DYNLRB2, AK4, UGT2A1, DUS3L, AARS1, CYP4F12, LOC124902694,
CTSF, GPR52, OTUD6A, CBLN3, SPACA3, TRPM5, GPR119, RSL24D1, OR51I2, GOLGA8T, HUS1B, BHMT2, MARCHF9, CDSN, CD48, LRRC19, GP5, SELL, GDF10
